Organism: Rattus norvegicus
Source: Enrichr library DrugMatrix
Set type: genes differentially expressed in rat or human cells and tissues after a compound
Resource: https://ntp.niehs.nih.gov/drugmatrix/

Up-regulated or higher (290):
Abcb6, Abcc1, Abcc4, Abi1, Acox1, Acp2, Acsm2, Adap2, Add3, Adora3, Agtrap, Agxt2, Ahdc1, Ak3, Alad, Alcam, Anp32a, Apoe, Araf, Arhgef12, Arl8b, Atp2b1, Atp5f1c, Atp6v1c1, Avpr2,
Baat, Bach1, Banf1, Bckdhb, Bcr, Bend5, Bmpr2, Brd2, Ca2, Camk2g, Camk2n1, Capn15, Casr, Cavin1, Cblb, Ccdc86, Ccnt2, Cd47, Cdc42, Cdc50a, Cdk19, Cdkn1c, Ces1c, Chst10, Cideb,
Cipc, Cisd2, Cisd3, Cldnd1, Clp1, Comt, Copz1, Cpd, Cpne3, Cpt1a, Crat, Creg1, Cryz, Csde1, Cstb, Cubn, Cxcl12, Cxxc5, Cyp2e1, Cyp4a8, Cyp51, Dao, Dapk1, Dcxr, Ddc,
Ddx24, Ddx6, Decr1, Desi2, Dgkg, Dusp7, Dyrk2, Echdc2, Ednrb, Eif3a, Emc3, Enpep, Ephx1, Espn, Fbln5, Fcgrt, Fkbp5, Fmo1, Foxa3, G6pc1, Galm, Galnt2, Gatm, Gda, Ghdc,
Gldc, Glod5, Glul, Glyatl2, Gnmt, Gpatch8, Gpr21, Grhpr, Gsta2, Hadh, Hand1, Herpud1, Hip1, Hmga2, Hrg, Hspa5, Hspa8, Igfbp3, Inhbe, Ints13, Ipmk, Isg20l1, Itprid2, Jade1, Kdm5b,
Klf6, Klf9, Kmt5a, Kynu, Lamp2, Lhpp, Lman1, Lrp2, Lrp6, Lypla2, Maf, Mag, Magt1, Map3k12, Mdh2, Med1, Mef2a, Mgat3, Mgp, Mmp2, Mpp1, Mrpl16, Mrpl18, Mrpl43, Mrpl45,
Mrps5, Msi2, Msl2, Mtarc2, Mtdh, Mtmr9, Mxd4, Myo9b, Nat8f3, Ncbp1, Ndufa3, Ndufaf8, Ndufb8, Nf1, Nfib, Nipsnap1, Nit1, Nlgn2, Nptxr, Nr0b2, Nr2f2, Nsmaf, Ntmt1, Nup214, Oxr1,
P4ha1, Pah, Paics, Palm2akap2, Pals1, Papola, Park7, Pbld1, Pck1, Pcmtd2, Pdk2, Pdlim5, Pdp2, Pdpk1, Pdzk1ip1, Pecr, Pgap2, Pgap6, Plac8, Pld2, Plpp3, Popdc2, Ppargc1a, Ppp3ca, Ppp4r3a,
Prlr, Prodh2, Prss8, Psat1, Psma2, Psma4, Psmd4, Ptcd3, Ptprj, Pts, Pum1, Pxmp2, Pxmp4, Pyroxd2, Qki, Rabl6, Rai14, Rarres2, Rbm25l1, Rcor1, Rdh16, Rhoa, Rin2, Rnls, Rpp14,
Rps11, Rps17, Rps3a, Rps8, RT1-Da, Rufy1, Sat2, Sc5d, Scn4a, Secisbp2l, Sert1, Sertad2, Slc25a30, Slc25a45, Slc4a4, Slc7a7, Slc7a9, Smndc1, Spop, Spp2, Src, Srrm2, Stat3, Stt3b, Sub1,
Sult1c2a, Dst, Sumo3, Tacr1, Tagln, Tcf4, Thnsl2, Tmbim6, Tmcc2, Tmed9, Tnf, Tns1, Tob2, Top1, Tor1aip1, Tpp1, Trappc5, Trio, Tsc22d4, Tsn, Txnip, Ube2g1, Ugdh, Upb1, Usp2,
Utp3, Uty, Vamp2, Vapb, Vps51, Wbp1l, Wbp2, Wdfy1, Wdr37, Xylb, Ybx1, Zbtb7a, Zdhhc20, Zeb1, Zfp462

Down-regulated or lower (310):
Aadat, Abhd14b, Acadm, Acsl3, Acss2, Acy1, Adam10, Adss2, Ahcy, Akr1a1, Akr1b1, Akr7a3, Akt1, Amfr, Anapc5, Anp32e, Anpep, Anxa1, Anxa5, Apoo, Arf4, Arf5, Atp1b1, Atp1b3, Atp5f1a,
Atp5mc1, Atp5mc2, Atp5mc3, Atp5pb, Atp5po, Atp6ap2, Atp6v0e2, Babam2, Bckdk, Bkgd, Bpnt1, Bri3, Brox, Bsg, Btg2, Bzw1, C10h5orf15, C13h1orf115, C18h18orf32, Calm2, Calm3, Canx, Ccni, Cdo1, Chmp5,
Churc1, Cib1, Clcnka, Clpx, Cltrn, Cmbl, Cmpk1, Cndp1, Cnppd1, Col4a1, Col4a5, Cox5a, Cox7b, Crtap, Cryab, Cs, Ctbp1, Ctsd, Ctsh, Ctsl, Cycs, Defb1, Degs1, Dek, Dhtkd1,
Dio1, Dram2, Dstn, Dus1l, Dusp3, Dync1i2, Dynlt3, Echs1, Eef1b2, Eef2, Egf, Eif4a1, Eif4e2, Eif4g2, Eif5, Emcn, Epcam, Esd, Ethe1, Etnk1, Ezr, Faap24, Fahd1, Fbp1, Fbxl5,
Flna, Folr1, Fth1, Fxyd2, Gabarap, Galnt11, Gamt, Gclm, Gnb1, Gng13, Golga7, Gpat4, Gpx3, Gspt1, Gstp1, Gstt3, Gucy1b2, Guk1, H1f0, Hadhb, Hexa, HIST1H4B, Hk1, Hmgn3, Hnmt,
Hnrnpk, Hnrnpm, Hp1bp3, Hprt1, Hsbp1, Hsd11b2, Hspa4, Hspe1, Iah1, Ibsp, Igfbp5, Inmt, Ints14, Ip6k1, Isyna1, Itm2c, Jup, Kank1, Kgd4, Kiaa1191, Klc1, Pnp, Krt7, Lactb2, Lage3,
Lamp1, Ldha, Ldhal1, LOC103690178, LOC302085, LOC690109, Lrpap1, Lyz2, Mal2, Map4k3, Me1, Micos10, Mpc1, Mrfap1, Mrpl15, Mrpl28, Mrps33, Msmo1, Mtmr6, Myh9, Ndfip1, Ndrg1, Ndufb10, Ndufb11, Ndufb5,
Ndufv2, Nedd4, Nfe2l2, Nherf1, Nid2, Nnt, Nr1h2, Nrep, Nudt4, Odc1, Osgin1, Pacc1, Pcbp1, Pccb, Pdcd6ip, Pdia3, Pebp1, Pgam1, Pgk1, Phb2, Phpt1, Picalm, Pkig, Pklr, Pkp4,
Pllp, Plod2, Podxl, Ppfibp1, Ppp1cb, Ppp1r18, Ppp1r1a, Prdx2, Prph, Psma5, Psmb3, Psmb7, Ptger3, Pttg1ip, Rab11a, Rab17, Rab29, Rack1, Ran, Ranbp1, Rbis, Rbm39, Rfk, RGD1561181, Rida,
Rnaset2, Rpl10, Rpl10a, Rpl12, Rpl23, Rpl29, Rpl39, Rpl6, Rps15, Rps19, Rps20, Rps6, Rpsa, S100a1, Samm50, Scoc, Sdcbp, Sdhb, Sdhd, Selenof, Sephs2, Septin4, Serp1, Skic8, Slc19a1,
Slc22a1, Slc22a12, Slc22a2, Slc25a3, Slc37a4, Slc38a2, Slc38a3, Slc39a8, Slc3a1, Slc48a1, Slc7a12, Slco1a1, Smim7, Snw1, Snx3, Snx6, Sod1, Sostdc1, Sparc, Spcs3, Spp1, Srsf11, Srsf5, Stard7, Stmn1,
Swi5, Sypl1, Taldo1, Tbce, Tff3, Tfrc, Tmed2, Tmem14c, Tmem183a, Tmem252, Tmlhe, Tnfsf12, Tpm4, Tprg1l, Tram1, Tsc22d1, Tspan3, Txn1, Txndc15, Uba2, Ubr7, UGT1A6, Umod, Uqcrh, Uso1,
Vdac2, Vdac3, Vkorc1, Vmp1, Wdr13, Wls, Wsb2, Zfand6, Zfp36l2, Zfx

Gene list: 2-Acetylaminofluorene-30 mg/kg in CMC-Rat-Kidney-1d
